CPC012 HA1E 6H-BRD-K68202742 (trichostatin a)-10.0
Homo sapiens, Enrichr library LINCS L1000 Chem Pert

Set type: genes differentially expressed after treatment with a drug or compound
Resource: https://clue.io/

Up-regulated or higher (112):
COPS7B MIF SPIDR CHMP4A HK2 TCP11L1 CCHCR1 ACKR4 CDK13 ARHGAP28 COCH LDAH ERG28 DLX5 NR0B1 COPS8 COPZ2 CYP2R1 PROS1 NPTN CACNA1D PSEN1 DPF2 HSPH1 CSF2RA
GALNT3 ATXN2L NPTX1 CYP11A1 CLCN7 AMZ2 ELK1 ZNF813 CALCRL HNRNPL CD44 AAK1 CACNB2 ADAMTS8 HTR2C NR4A3 DRD1 WASHC3 BNIP3 CCDC144A NAXD HTR3A NOTCH1 CORO1A BZW1
ATXN10 F7 H2BC21 ZNF821 COL18A1 TGM1 CTNNA1 NRG1 KIF18B PATJ LEPR CYP1A2 CA12 ZNF586 GRK6 TEDC2 NR0B2 GHR DPT AHCYL2 DNMT1 CSNK1G2 PRY VCAM1 C5
MTERF3 AKR1C3 PLS1 CD58 MELK TMEM97 ITGA2B GRK5 NREP UBE2C GINS3 ENPP1 APOE CEP290 IL6ST RETREG2 SFRP1 EPB41L1 PGM1 NARS1 CCNA1 CTSS FRMPD1 XK BCL6
CDC14B NPM1 CIB2 APOA1 IGSF3 ARID1A ITCH NOLC1 AP2B1 LHCGR AURKA ITSN1

Down-regulated or lower (68):
- ADM (adrenomedullin)
- CA3 (carbonic anhydrase 3)
- RAC2 (Rac family small GTPase 2)
- GET1 (guided entry of tail-anchored proteins factor 1)
- ERLIN1 (ER lipid raft associated 1)
- MAPKAPK2 (MAPK activated protein kinase 2)
- MYO1F (myosin IF)
- HAX1 (HCLS1 associated protein X-1)
- ILK (integrin linked kinase)
- CDK5RAP3 (CDK5 regulatory subunit associated protein 3)
- AIMP2 (aminoacyl tRNA synthetase complex interacting multifunctional protein 2)
- JMJD6 (jumonji domain containing 6, arginine demethylase and lysine hydroxylase)
- KNG1 (kininogen 1)
- JPT2 (Jupiter microtubule associated homolog 2)
- CLEC7A (C-type lectin domain containing 7A)
- CCHCR1 (coiled-coil alpha-helical rod protein 1)
- CD28 (CD28 molecule)
- DMAC2L (distal membrane arm assembly component 2 like)
- BCR (BCR activator of RhoGEF and GTPase)
- HLA-DMA (major histocompatibility complex, class II, DM alpha)
- CDKN1C (cyclin dependent kinase inhibitor 1C)
- NUSAP1 (nucleolar and spindle associated protein 1)
- ALX3 (ALX homeobox 3)
- AP1M2 (adaptor related protein complex 1 subunit mu 2)
- APAF1 (apoptotic peptidase activating factor 1)
- TOP2A (DNA topoisomerase II alpha)
- ARHGAP33 (Rho GTPase activating protein 33)
- ARL3 (ARF like GTPase 3)
- GAS2 (growth arrest specific 2)
- AP3D1 (adaptor related protein complex 3 subunit delta 1)
- FAM50A (family with sequence similarity 50 member A)
- CALY (calcyon neuron specific vesicular protein)
- CSPG5 (chondroitin sulfate proteoglycan 5)
- ATP6V0E1 (ATPase H+ transporting V0 subunit e1)
- CETN3 (centrin 3)
- TP53BP1 (tumor protein p53 binding protein 1)
- LYRM1 (LYR motif containing 1)
- SH3BP5 (SH3 domain binding protein 5)
- BAMBI (BMP and activin membrane bound inhibitor)
- NUS1P3 (NUS1 pseudogene 3)
- DAXX (death domain associated protein)
- PTPN1 (protein tyrosine phosphatase non-receptor type 1)
- PDIA3 (protein disulfide isomerase family A member 3)
- DDX3X (DEAD-box helicase 3 X-linked)
- EIF5A (eukaryotic translation initiation factor 5A)
- CDH4 (cadherin 4)
- GAPDH (glyceraldehyde-3-phosphate dehydrogenase)
- PCM1 (pericentriolar material 1)
- EIF3M (eukaryotic translation initiation factor 3 subunit M)
- ARID5B (AT-rich interaction domain 5B)
- LINC01565 (long independently transcribed non-coding RNA 1565)
- ARHGAP25 (Rho GTPase activating protein 25)
- AOX1 (aldehyde oxidase 1)
- ATRAID (all-trans retinoic acid induced differentiation factor)
- FDFT1 (farnesyl-diphosphate farnesyltransferase 1)
- GORASP2 (golgi reassembly stacking protein 2)
- TNF (tumor necrosis factor)
- TMCO1 (transmembrane and coiled-coil domains 1)
- RECK (reversion inducing cysteine rich protein with kazal motifs)
- NPR2 (natriuretic peptide receptor 2)
- HSD17B11 (hydroxysteroid 17-beta dehydrogenase 11)
- CAPZB (capping actin protein of muscle Z-line subunit beta)
- CASP3 (caspase 3)
- PKP1 (plakophilin 1)
- APC2 (APC regulator of Wnt signaling pathway 2)
- GTF2H5 (general transcription factor IIH subunit 5)
- BMP7 (bone morphogenetic protein 7)
- SMNDC1 (survival motor neuron domain containing 1)
